Set: ST-001903
Species: Homo sapiens
Database: Enrichr library LINCS L1000 Chem Pert Consensus Sigs
Set type: genes differentially expressed after treatment with a drug or compound
Resource: https://maayanlab.cloud/sigcom-lincs/#/Download

Up-regulated or higher (242):
MYH10, PSRC1, NMRK1, EHD2, SIK1, IDO1, MGLL, KIF5B, TMBIM4, ASAP2, RAPGEF5, PLK1, ADGRF5, C1QA, MAGEA6, SPAG5, PTTG1, AURKA, MT1E, ALDH7A1, CXADR, SLC7A7, SLC35F2, KPNA2, GNA11,
NUP85, SOD2, KIF14, SAFB2, ATP11B, LTBP1, MT1H, ZNF160, LYPD1, MAPK1IP1L, PWWP3A, IL7R, EPN2, SORBS3, TCEA2, C5, KIF20A, CBX1, HNRNPA2B1, PGBD5, S100A2, ANP32E, TLE2, RTN2, ADGRG6,
FABP5, NMU, OXA1L, MAPKAPK5, PSTPIP2, BMI1, PTTG1IP, CHI3L1, DLGAP5, KIF2C, IRS1, BEX1, PNISR, CXCL9, THAP11, AVPI1, SLC25A14, CA12, EFNB2, PRKCQ, HMGB3, HMGB2, TRIM24, GRP, ADAMDEC1,
SOWAHC, CBX3, AREG, TMPO, EFEMP1, CEACAM6, ZNF331, NNAT, DDX42, MCUR1, CRIM1, BLM, IFNGR2, TSPAN4, KRT14, DDX5, JMJD6, ADCY9, ACTC1, TSPAN13, ABCA1, PRKAR2B, POSTN, RYR1, GNG10,
MET, PPT1, PMP22, PRPF4, SELENOW, USP6NL, ISOC1, COCH, ITM2A, NTS, NANOG, PHIP, HNRNPM, SCRN1, CHMP4A, LAP3, CAV2, C1QB, PRR11, DAPK1, USP13, SOX11, NXN, INSM1, MFHAS1,
SERPINB1, AFF1, MT1F, ARMCX2, COL4A5, CAV1, ST6GAL1, CRMP1, LOXL2, SSR4, IL18, TES, SAMSN1, COX7A2, SERPINB9, KCNJ2, PLK2, MT1HL1, MAGEA3, ATP8B1, DDX21, SLC26A2, FBXL12, CKM, PRKAR1A,
JAG2, TUBGCP3, CXCL10, MZB1, SFN, TYRP1, BCL11A, OXSR1, CDH1, RGS1, EPB41L4B, HMG20B, DIP2A, NOTCH1, CXCL11, PTPRN2, REEP1, ADAT1, ATP5PD, SLAMF7, USP7, FNBP1, RAB8A, MT1G, EMP2,
GNA15, TNNI2, SLAMF8, PSIP1, KLHL23, CCNB2, TPSB2, MRPS30, USP8, CEP170, COL4A6, EOGT, HERC1, NFKB2, HNRNPK, NXF3, STK26, MT2A, FZD2, JUP, TMEM131L, CDK17, ETS2, ZNF721, DCHS1,
CHST12, PPP1CC, SPRR1A, MFAP4, QPRT, HMGN3, HPGD, MFAP2, HSD17B6, CYP27B1, TUBB6, CFB, JCHAIN, TSPYL5, PRKX, JPT1, GNPTAB, PLS1, EREG, N4BP1, IGSF3, CEP70, AMZ2, SFPQ, MLLT3,
OGFRL1, ZNF652, STXBP2, OLFM1, PDGFC, TPSAB1, AMIGO2, SUSD4, PRRX2, UBE3B, HNRNPH1, COL9A2, VAMP8, TERT, AXL, RSL1D1, ZC3H4

Down-regulated or lower (242):
ABLIM1, ACAT1, ACTA2, ADAMTS1, ADAMTS5, ADD3, ADH1B, ADO, AGRN, AHCY, AKAP12, AKR1B10, AKR1C1, AKR1C2, AKR1C3, ALDH1A1, ALDH1A2, ANXA1, AP1B1, AP1S2, APMAP, ASAP1, ASPH, ATF3, ATP6V0D1,
ATP6V1D, AZIN1, BAALC, BCL2L13, BCL6, BCR, BHLHE41, BLNK, BMP7, C1QTNF3, CA2, CALCRL, CALU, CAMK2N1, CASP4, CAST, CD36, CD52, CD59, CD99, CDK2AP2, CDKN1A, CEBPG, CFI, CHN1,
CLEC11A, COG5, COL14A1, COL15A1, COPS7A, CRAT, CREB5, CRIP2, CRISPLD2, CRKL, CRYAB, CSF3R, CST3, CTNNA2, CXCL12, CXCL8, CYP1B1, DAP, DDIT4, DHFR, DUSP3, EDNRB, EHF, ELP5, EMP1,
EMX2, ENPP2, EPS8, ERGIC3, ESRP1, ETNK1, EVI2A, F5, FABP4, FABP7, FASN, FCN1, FGF13, FHL1, FKBP10, FMO1, GABRP, GALNT3, GASK1B, GATM, GBE1, GEM, GLIPR1, GLRX, GLUD2,
GNAS, GOLT1B, GOT1, GPNMB, GSTA4, GSTT1, HAT1, HBB, HMGCS1, HOXB6, HOXC6, ID3, ID4, IFI16, IFI27, IFI44, IFI44L, IFI6, IFIT1, IGF1, IGFBP2, IGFBP4, IRF7, ITM2C, ITPR1,
KCTD5, KLK6, KRT7, LAMP5, LAT2, LDHB, LMOD1, LPAR6, LRRC41, LTF, LYZ, MAFB, MAP7, MAPK1, MBOAT7, MCOLN1, MDK, MICALL1, MKNK1, MME, MMP7, MPO, MRPS35, MS4A1, MUC1,
MXI1, MYC, MYRF, NADK, NAMPT, NCF2, NCOA4, NDRG2, NEDD9, NEU1, NFKBIA, NPDC1, NQO1, NR2F2, NRIP1, NTRK2, OPN3, OXR1, PCTP, PDK4, PEA15, PGD, PI4KA, PIK3CA, PLCB1,
PLEKHF2, PLPP1, PPIF, PREPL, PRKCA, PROM1, PSAP, PSAT1, PTGS2, PUF60, PXMP2, QPCT, RAD23B, RAD9A, RBCK1, RCBTB2, REG1A, REG3A, RIT1, RNH1, RRS1, S100P, SAMHD1, SCAND1, SCG5,
SELL, SEMA5A, SERPINA5, SERPINE2, SH3BGRL3, SIAH2, SKAP2, SLC1A1, SLC25A1, SLC38A2, SNAI2, SORL1, SOX9, SPARC, SPON1, SPON2, SRPK2, SST, ST13, STAR, STRAP, STX7, TAC1, TCAF1, THBS2,
TLR4, TMEM100, TMX4, TPD52L1, TRIM22, TSPAN6, TSPAN7, TXNDC9, UBE2A, UCHL1, UGT2B28, VAT1, YWHAH, ZFAND1, ZFP36L1, ZNF365, ZNF586
